Organism: Homo sapiens
Source: Harmonizome dataset CMAP Signatures of Differentially Expressed Genes for Small Molecules
Set type: small molecule perturbation
Association: gene-small molecule associations by differential expression of gene following small molecule perturbation
Measurement: gene expression by microarray

Increased expression (99):
- PCDHB3 (protocadherin beta 3)
- RERE (arginine-glutamic acid dipeptide repeats)
- TSC22D4 (TSC22 domain family member 4)
- DMBT1 (deleted in malignant brain tumors 1)
- KLHL22 (kelch like family member 22)
- ELK4 (ETS transcription factor ELK4)
- CXCR4 (C-X-C motif chemokine receptor 4)
- RNF39 (ring finger protein 39)
- NADK (NAD kinase)
- MOXD1 (monooxygenase DBH like 1)
- DNAJC17 (DnaJ heat shock protein family (Hsp40) member C17)
- NCOA2 (nuclear receptor coactivator 2)
- AHNAK (AHNAK nucleoprotein)
- STC2 (stanniocalcin 2)
- GLRX3 (glutaredoxin 3)
- HAUS5 (HAUS augmin like complex subunit 5)
- SLC35A2 (solute carrier family 35 member A2)
- TSC22D2 (TSC22 domain family member 2)
- MMP14 (matrix metallopeptidase 14)
- AKR1C2 (aldo-keto reductase family 1 member C2)
- URB1 (URB1 ribosome biogenesis factor)
- ANXA10 (annexin A10)
- GGA2 (golgi associated, gamma adaptin ear containing, ARF binding protein 2)
- ATP7A (ATPase copper transporting alpha)
- PRKAG2 (protein kinase AMP-activated non-catalytic subunit gamma 2)
- EHMT2 (euchromatic histone lysine methyltransferase 2)
- LOC100294391
- CDT1 (chromatin licensing and DNA replication factor 1)
- ELK3 (ETS transcription factor ELK3)
- EEF2KMT (eukaryotic elongation factor 2 lysine methyltransferase)
- TBXA2R (thromboxane A2 receptor)
- TMEM140 (transmembrane protein 140)
- AGBL3 (AGBL carboxypeptidase 3)
- SH2D3A (SH2 domain containing 3A)
- BEND5 (BEN domain containing 5)
- UPF3A (UPF3A regulator of nonsense mediated mRNA decay)
- RASL11B (RAS like family 11 member B)
- HOXB2 (homeobox B2)
- TM4SF20 (transmembrane 4 L six family member 20)
- APOE (apolipoprotein E)
- TP53 (tumor protein p53)
- WWP2 (WW domain containing E3 ubiquitin protein ligase 2)
- BMP7 (bone morphogenetic protein 7)
- POLL (DNA polymerase lambda)
- GUK1 (guanylate kinase 1)
- LRCH4 (leucine rich repeats and calponin homology domain containing 4)
- GPATCH2L (G-patch domain containing 2 like)
- DHODH (dihydroorotate dehydrogenase (quinone))
- RAB36 (RAB36, member RAS oncogene family)
- PADI1 (peptidyl arginine deiminase 1)
- INPP4A (inositol polyphosphate-4-phosphatase type I A)
- MAPK7 (mitogen-activated protein kinase 7)
- PAOX (polyamine oxidase)
- TBX19 (T-box transcription factor 19)
- LPL (lipoprotein lipase)
- H1-4 (H1.4 linker histone, cluster member)
- PDK4 (pyruvate dehydrogenase kinase 4)
- PRKCE (protein kinase C epsilon)
- LINC00115 (long independently transcribed non-coding RNA 115)
- MRPS18C (mitochondrial ribosomal protein S18C)
- ZNF334 (zinc finger protein 334)
- ZNF606 (zinc finger protein 606)
- GNG7 (G protein subunit gamma 7)
- CDK6 (cyclin dependent kinase 6)
- YPEL1 (yippee like 1)
- SEMA4D (semaphorin 4D)
- GNG4 (G protein subunit gamma 4)
- RNFT1 (ring finger protein, transmembrane 1)
- CHRNA10 (cholinergic receptor nicotinic alpha 10 subunit)
- AGMAT (agmatinase (putative))
- PVR (PVR cell adhesion molecule)
- AAK1 (AP2 associated kinase 1)
- CNOT9 (CCR4-NOT transcription complex subunit 9)
- WAS (WASP actin nucleation promoting factor)
- OSR2 (odd-skipped related transciption factor 2)
- NTSR1 (neurotensin receptor 1)
- COL6A1 (collagen type VI alpha 1 chain)
- DRD2 (dopamine receptor D2)
- CPEB1 (cytoplasmic polyadenylation element binding protein 1)
- NFX1 (nuclear transcription factor, X-box binding 1)
- TMPRSS4 (transmembrane serine protease 4)
- PSG11 (pregnancy specific beta-1-glycoprotein 11)
- SLN (sarcolipin)
- HOXB5 (homeobox B5)
- TBC1D30 (TBC1 domain family member 30)
- IL9R (interleukin 9 receptor)
- CFAP70 (cilia and flagella associated protein 70)
- PDLIM7 (PDZ and LIM domain 7)
- TPMT (thiopurine S-methyltransferase)
- PTN (pleiotrophin)
- KLK10 (kallikrein related peptidase 10)
- EMID1 (EMI domain containing 1)
- PALM (paralemmin)
- ACOT11 (acyl-CoA thioesterase 11)
- NRP1 (neuropilin 1)
- SPRYD7 (SPRY domain containing 7)
- ARID1A (AT-rich interaction domain 1A)
- TDRKH (tudor and KH domain containing)
- PITX2 (paired like homeodomain 2)

Decreased expression (98):
- ABCB8 (ATP binding cassette subfamily B member 8)
- ACTR8 (actin related protein 8)
- ADGRE2 (adhesion G protein-coupled receptor E2)
- AEN (apoptosis enhancing nuclease)
- ANKRD2 (ankyrin repeat domain 2)
- C22orf46P (chromosome 22 open reading frame 46, pseudogene)
- C3AR1 (complement C3a receptor 1)
- CACNA2D1 (calcium voltage-gated channel auxiliary subunit alpha2delta 1)
- CCP110 (centriolar coiled-coil protein 110)
- CDK5R2 (cyclin dependent kinase 5 regulatory subunit 2)
- CES3 (carboxylesterase 3)
- CHST11 (carbohydrate sulfotransferase 11)
- CIDEC (cell death inducing DFFA like effector c)
- CNKSR2 (connector enhancer of kinase suppressor of Ras 2)
- CNNM1 (cyclin and CBS domain divalent metal cation transport mediator 1)
- COL17A1 (collagen type XVII alpha 1 chain)
- CPAP (centrosome assembly and centriole elongation protein)
- CPEB3 (cytoplasmic polyadenylation element binding protein 3)
- CPZ (carboxypeptidase Z)
- CWF19L1 (CWF19 like cell cycle control factor 1)
- CYP11A1 (cytochrome P450 family 11 subfamily A member 1)
- CYP24A1 (cytochrome P450 family 24 subfamily A member 1)
- CYP39A1 (cytochrome P450 family 39 subfamily A member 1)
- DKFZP434C153
- DNAL4 (dynein axonemal light chain 4)
- DOC2B (double C2 domain beta)
- DPF1 (double PHD fingers 1)
- DRC3 (dynein regulatory complex subunit 3)
- DSPP (dentin sialophosphoprotein)
- EGF (epidermal growth factor)
- F2RL2 (coagulation factor II thrombin receptor like 2)
- FAM110D (family with sequence similarity 110 member D)
- FLJ11710
- GABRA2 (gamma-aminobutyric acid type A receptor subunit alpha2)
- HOXC11 (homeobox C11)
- HOXC4 (homeobox C4)
- HRH2 (histamine receptor H2)
- HSF2BP (heat shock transcription factor 2 binding protein)
- IL15RA (interleukin 15 receptor subunit alpha)
- ITPKC (inositol-trisphosphate 3-kinase C)
- KCNE2 (potassium voltage-gated channel subfamily E regulatory subunit 2)
- KCNK12 (potassium two pore domain channel subfamily K member 12)
- KCNMB2 (potassium calcium-activated channel subfamily M regulatory beta subunit 2)
- KCNN1 (potassium calcium-activated channel subfamily N member 1)
- KCTD17 (potassium channel tetramerization domain containing 17)
- KLF13 (KLF transcription factor 13)
- KRT20 (keratin 20)
- LYPD3 (LY6/PLAUR domain containing 3)
- MAP3K2 (mitogen-activated protein kinase kinase kinase 2)
- MAPK10 (mitogen-activated protein kinase 10)
- MAPK8IP1 (mitogen-activated protein kinase 8 interacting protein 1)
- METTL16 (methyltransferase 16, RNA N6-adenosine)
- MORN1 (MORN repeat containing 1)
- MT1M (metallothionein 1M)
- MTNAP1 (mitochondrial nucleoid associated protein 1)
- MYH15 (myosin heavy chain 15)
- MYOZ1 (myozenin 1)
- NDE1 (nudE neurodevelopment protein 1)
- NFKBIL1 (NFKB inhibitor like 1)
- NOTCH4 (notch receptor 4)
- NPIPB3 (nuclear pore complex interacting protein family member B3)
- NT5M (5',3'-nucleotidase, mitochondrial)
- NTF3 (neurotrophin 3)
- NXPE4 (neurexophilin and PC-esterase domain family member 4)
- OBSCN (obscurin, cytoskeletal calmodulin and titin-interacting RhoGEF)
- PCDHA5 (protocadherin alpha 5)
- PCDHGA8 (protocadherin gamma subfamily A, 8)
- PCK1 (phosphoenolpyruvate carboxykinase 1)
- PIM2 (Pim-2 proto-oncogene, serine/threonine kinase)
- PIPOX (pipecolic acid and sarcosine oxidase)
- PLAG1 (PLAG1 zinc finger)
- PLEKHF1 (pleckstrin homology and FYVE domain containing 1)
- PLEKHM2 (pleckstrin homology and RUN domain containing M2)
- PSORS1C1 (psoriasis susceptibility 1 candidate 1)
- RAB3B (RAB3B, member RAS oncogene family)
- RELB (RELB proto-oncogene, NF-kB subunit)
- RGCC (regulator of cell cycle)
- RNF122 (ring finger protein 122)
- RNF125 (ring finger protein 125)
- RNF2 (ring finger protein 2)
- SLC25A21 (solute carrier family 25 member 21)
- SNRPN (small nuclear ribonucleoprotein polypeptide N)
- SOSTDC1 (sclerostin domain containing 1)
- STK4 (serine/threonine kinase 4)
- STON1 (stonin 1)
- SYNGR3 (synaptogyrin 3)
- TCEAL2 (transcription elongation factor A like 2)
- TFCP2L1 (transcription factor CP2 like 1)
- TOM1 (target of myb1 membrane trafficking protein)
- TRIM25 (tripartite motif containing 25)
- TRMT9B (tRNA methyltransferase 9B (putative))
- TUBB7P (tubulin beta 7 pseudogene)
- VGF (VGF nerve growth factor inducible)
- WFDC8 (WAP four-disulfide core domain 8)
- YOD1 (YOD1 deubiquitinase)
- ZNF222 (zinc finger protein 222)
- ZNF254 (zinc finger protein 254)
- ZNF639 (zinc finger protein 639)

Set: fulvestrant-5969
